Gene list: Palmatine (chloride)_NCI-H596
Species: Homo sapiens
Database: Harmonizome dataset Tahoe Therapeutics Tahoe 100M Perturbation Atlas
Description: Palmatine (chloride) perturbation in NCI-H596 cell line (Tahoe Therapeutics)
Set type: drug perturbation
Association: gene-drug perturbation associations by differential expression of gene following drug perturbation
Measurement: gene expression by RNA-seq

Increased expression (98):
FTH1, MYO1E, ANXA2, ITGB1, HSP90B1, PTPRD, NPAS2, THSD4, DDX1, SLTM, EFNA5, PITPNC1, GAPDH, LIMCH1, LSAMP, MAP4K4, CANX, PTPRK, STAT1, EGFR, ZSWIM6, EPS8, TAF15, MED13L, B2M,
FN1, NRG1, FNDC3B, GPRC5A, ZFAND3, PRELID2, ZMYM2, EXOC4, DSCAM, PPP3CA, TXNRD1, LRBA, VCL, PRKCA, ZNF638, ERO1A, SQSTM1, RBM39, EIF1, MYOF, AGAP1, HNRNPA2B1, NAMPT, MMAB, HSPA5,
YWHAZ, HERC4, IGF1R, FOXO3, IGFBP3, HIVEP2, LUC7L2, NDRG1, PTPRJ, JMJD1C, NFAT5, ROBO1, PDE4D, PTK2, SMAD3, LMO7, NR4A1, ARB2A, FAM13A, DIP2B, NIPBL, ELL2, WAC, PATJ, LRP1B,
SMYD3, MDM2, KTN1, UBR5, DST, RAD51B, FNIP1, HNRNPC, KDM4C, LOC112694756, ZBTB20, MED13, KANSL1, LRRFIP1, RPL11, CMIP, SENP6, CNOT2, RB1CC1, ERC1, PTMA, RPL19, BIRC6

Decreased expression (100):
- CD55 (CD55 molecule (Cromer blood group))
- PDE10A (phosphodiesterase 10A)
- GBE1 (1,4-alpha-glucan branching enzyme 1)
- PABPC1 (poly(A) binding protein cytoplasmic 1)
- IGF2 (insulin like growth factor 2)
- DOCK4 (dedicator of cytokinesis 4)
- SBF2 (SET binding factor 2)
- ROBO2 (roundabout guidance receptor 2)
- TENM3 (teneurin transmembrane protein 3)
- ARID2 (AT-rich interaction domain 2)
- RAB7A (RAB7A, member RAS oncogene family)
- RAB10 (RAB10, member RAS oncogene family)
- GNPDA1 (glucosamine-6-phosphate deaminase 1)
- RBPJ (recombination signal binding protein for immunoglobulin kappa J region)
- RPLP1 (ribosomal protein lateral stalk subunit P1)
- NFIA (nuclear factor I A)
- P4HB (prolyl 4-hydroxylase subunit beta)
- RSF1 (remodeling and spacing factor 1)
- FMNL2 (formin like 2)
- TBC1D8 (TBC1 domain family member 8)
- PSD3 (pleckstrin and Sec7 domain containing 3)
- KMT2C (lysine methyltransferase 2C)
- ASH1L (ASH1 like histone lysine methyltransferase)
- RPS12 (ribosomal protein S12)
- PIBF1 (progesterone immunomodulatory binding factor 1)
- RICTOR (RPTOR independent companion of MTOR complex 2)
- OGA (O-GlcNAcase)
- ARID4B (AT-rich interaction domain 4B)
- HELZ (helicase with zinc finger)
- NFKBIA (NFKB inhibitor alpha)
- EEF2 (eukaryotic translation elongation factor 2)
- PKM (pyruvate kinase M1/2)
- RPS6 (ribosomal protein S6)
- IQGAP1 (IQ motif containing GTPase activating protein 1)
- FGFR1 (fibroblast growth factor receptor 1)
- SMC5 (structural maintenance of chromosomes 5)
- PLCB1 (phospholipase C beta 1)
- TSC22D1 (TSC22 domain family member 1)
- EXT1 (exostosin glycosyltransferase 1)
- GOLGA4 (golgin A4)
- ZEB1 (zinc finger E-box binding homeobox 1)
- ENO1 (enolase 1)
- BRIP1 (BRCA1 interacting DNA helicase 1)
- GPC6 (glypican 6)
- ANKRD12 (ankyrin repeat domain 12)
- RORA (RAR related orphan receptor A)
- HSP90AB1 (heat shock protein 90 alpha family class B member 1)
- WSB1 (WD repeat and SOCS box containing 1)
- TPT1 (tumor protein, translationally-controlled 1)
- STC1 (stanniocalcin 1)
- SRRM2 (serine/arginine repetitive matrix 2)
- P4HA1 (prolyl 4-hydroxylase subunit alpha 1)
- TRIO (trio Rho guanine nucleotide exchange factor)
- ACTG1 (actin gamma 1)
- FXR1 (FMR1 autosomal homolog 1)
- DOCK5 (dedicator of cytokinesis 5)
- TBC1D5 (TBC1 domain family member 5)
- RPL34 (ribosomal protein L34)
- FNDC3A (fibronectin type III domain containing 3A)
- CCNI (cyclin I)
- HUWE1 (HECT, UBA and WWE domain containing E3 ubiquitin protein ligase 1)
- ANTXR2 (ANTXR cell adhesion molecule 2)
- IMMP2L (inner mitochondrial membrane peptidase subunit 2)
- NALF1 (NALCN channel auxiliary factor 1)
- SEC31A (SEC31 homolog A, COPII component)
- GPHN (gephyrin)
- PARD3 (par-3 family cell polarity regulator)
- KMT2E (lysine methyltransferase 2E (inactive))
- RNF213 (ring finger protein 213)
- VIM (vimentin)
- RPS3 (ribosomal protein S3)
- ZNF292 (zinc finger protein 292)
- FLNB (filamin B)
- JARID2 (jumonji and AT-rich interaction domain containing 2)
- TUT4 (terminal uridylyl transferase 4)
- INPP4B (inositol polyphosphate-4-phosphatase type II B)
- TMTC2 (transmembrane O-mannosyltransferase targeting cadherins 2)
- ITCH (itchy E3 ubiquitin protein ligase)
- PLOD2 (procollagen-lysine,2-oxoglutarate 5-dioxygenase 2)
- TGFBI (transforming growth factor beta induced)
- REL (REL proto-oncogene, NF-kB subunit)
- EGR1 (early growth response 1)
- ANKRD17 (ankyrin repeat domain 17)
- PGK1 (phosphoglycerate kinase 1)
- DENND4A (DENN domain containing 4A)
- CXCL8 (C-X-C motif chemokine ligand 8)
- DLG1 (discs large MAGUK scaffold protein 1)
- PTPN12 (protein tyrosine phosphatase non-receptor type 12)
- SCD (stearoyl-CoA desaturase)
- PDE4B (phosphodiesterase 4B)
- ALCAM (activated leukocyte cell adhesion molecule)
- NKD1 (NKD inhibitor of Wnt signaling pathway 1)
- RPL23 (ribosomal protein L23)
- BNIP3L (BCL2 interacting protein 3 like)
- PDLIM5 (PDZ and LIM domain 5)
- MTR (5-methyltetrahydrofolate-homocysteine methyltransferase)
- RBMS3 (RNA binding motif single stranded interacting protein 3)
- MYCBP2 (MYC binding protein 2)
- PRRC2C (proline rich coiled-coil 2C)
- SOX4 (SRY-box transcription factor 4)
